Gene set: nialamide-4347
Species: Homo sapiens
Database: Harmonizome dataset CMAP Signatures of Differentially Expressed Genes for Small Molecules
Set type: small molecule perturbation
Association: gene-small molecule associations by differential expression of gene following small molecule perturbation
Measurement: gene expression by microarray

Increased expression (98):
KCNIP1, RNPEPL1, CFAP410, FAM182B, BEST2, RAB6B, SWAP70, RBMS2, KCNN1, NFATC1, SOX2, DLL3, HSF1, ALOX5, SULT4A1, TNKS, KCNJ5, ST8SIA3, FCGR2C, MUC8, AMBP, PKP1, APOE, HSF4, POU3F4,
NR4A1, CTIF, MXD4, SLC43A1, PTPRO, TAGLN3, EMCN, MAGEA3, PKNOX2, SNX13, PLCH1, PHF20L1, VCL, STAC, H3C11, ELAC2, SLC16A5, MYBPC3, CLEC4E, CTSS, LILRB3, KIF21B, XCR1, PRKD1, GPR85,
KRT19P2, KXD1, SPOCK2, KCNMA1, SLC43A3, SLCO2A1, SSTR4, KLF6, WHRN, APOL6, ATF5, NUP188, OR3A3, GYPB, GAS7, MGAT5, IFNA17, ZNF236, ALOXE3, B9D1, KLF13, CD58, ITPR1, HS3ST1, MC5R,
DUSP6, ACAN, PPARD, ITGB7, KSR1, MST1, SCGN, PAX6, EPHA5, LSP1, HAAO, HPSE2, LAT2, LRP4, GABBR1, SEMA6B, NOD2, URB1, MAFF, PTGS1, PDE10A, FES, CD93

Decreased expression (97):
BBS7, BIRC7, BMAL2, BTBD8, C1orf21, C8ORF60, CALCOCO1, CHRNB2, CLSTN2, CNGB3, CXXC4, DAGLA, DBF4B, DNAI7, DNASE1L2, EFNA3, FGL1, FKBP5, FSHB, GADD45G, GAN, GASK1B, GATA4, GCNT2, GFI1,
GPR39, GREB1L, GTF2A1, GUSBP3, H1-4, H2AC13, HMOX1, HTR1E, IQCC, ITM2C, KDM5C, KIAA0319L, KRT24, KRT83, LARP6, LMBR1L, LRRC37A3, LRRC61, MACO1, MAGI1, MAP3K1, MDM4, MFAP2, MRNIP, MUC3A,
MYO1F, NACA2, NEAT1, NME6, NOL10, OSMR, PADI1, PDE6B, PER3, PEX26, PIP5K1A, PODNL1, POM121, RASSF1, RHBDD3, RRAGB, S100A7, S100A9, SERPINA5, SERPINB5, SETD1B, SHPK, SKI, SLC12A6, SMARCD3,
SNTA1, STAG3L1, STARD5, TET3, TM4SF5, TMEM62, TPSG1, TRIM21, TTLL1, UBTD1, USB1, VASH2, XK, ZFHX4, ZIC3, ZNF204P, ZNF304, ZNF37BP, ZNF41, ZNF574, ZNF862, ZSWIM1
